# ETFB

Organism: Homo sapiens
Source: Harmonizome dataset CM4AI KOLF21J CRISPRi Gene Perturbation Atlas
Set type: gene perturbation
Association: gene-gene perturbation associations by differential expression of gene A following perturbation of gene B
Measurement: gene expression by RNA-seq

electron-transfer-flavoprotein, beta polypeptide. This gene encodes electron-transfer-flavoprotein, beta polypeptide, which shuttles electrons between primary flavoprotein dehydrogenases involved in mitochondrial fatty acid and amino acid catabolism and the membrane-bound electron transfer flavoprotein ubiquinone oxidoreductase. The gene deficiencies have been implicated in type II glutaricaciduria. Alternatively spliced transcript variants have been found for this gene. [provided by RefSeq, Jul 2008] (NCBI Entrez Gene Database, 2109)

Increased expression (227):
CHRNG, NLRP3, SLC2A5, STYK1, MFAP4, ASPA, PCDHGC3, OOSP1, GSTM2, KLF1, CATSPERD, MBOAT4, EDAR, IRF5, ASB2, ADGRE3, IGFBP3, CLIC5, TMIGD1, SERPINB8, GHRH, PRPH2, LRRC63, CRTAM, OC90,
SMPD3, ERFE, STX4, ATP11B, NOLC1, ILKAP, MAGEA4, RAX, LRRC61, NANOS3, CELF3, CARD16, GPR52, SLC26A9, NMUR1, SDR9C7, ETV7, SLC26A4, FN1, CASP3, VAMP3, KCNRG, SLC9C2, SNPH, PCDH8,
SPNS2, TRAF3IP2, SPINK14, TTLL8, CX3CR1, SLC25A41, MEF2D, GNAT3, TMEM191B, GJB4, RCSD1, ZNF717, BATF, DAB2IP, SLC33A2, PIP5K1B, CXCL13, SLC2A3, NEURL3, IQCF1, PAPOLB, ASB5, RAB44, FCMR, CAPN9,
LRRC75A, ODAD1, CIMIP2B, DRC5, SPDYE8, PRRT1B, RHEX, SERTM2, CFAP276, CCDC32, CCN3, RASD1, ZNF705D, IL16, THPO, CAPN11, NTRK2, MYBL1, HLX, ALB, RBM15, TNFRSF13B, CLEC12A, CD48, CKM,
LIX1, FRK, CDKN2A, FOXI2, PDE1B, HBQ1, AWAT2, CACNA1S, LRIT3, POLR2I, PATZ1, ERMN, CTAGE4, NAA25, CAMK2A, BPIFB2, CPA5, PAGE4, CLEC4D, SNX32, DRD5, SHISA8, DPRX, AQP4, KRT3,
A3GALT2, EBF3, TMEM132D, TIPRL, PLAU, CFI, DYDC1, EDA2R, EPB41L4B, FOXRED2, SERPINA5, BCL2L11, GNMT, RGS8, MOS, LY6G6D, KCNA2, KCNA7, LAMB4, GOLGA8S, GSDMC, NCOA3, SIGLEC15, IL40, TEKT2,
SLC22A24, ANKS4B, PATE4, COL6A5, MAPKAPK3, C8G, HTR1B, FCRLB, PHACTR3, LAMP3, TRPM8, PRAP1, C5orf46, NLRP1, PRKAR1A, ARL4D, RAB7B, MMP10, RALY, C4BPA, AGBL4, ALLC, TGM7, LOXL4, ZC2HC1B,
TMEM86B, HES2, SCGB1A1, SPAG6, KCNF1, EMCN, BTBD19, NPR3, FADS6, ACTR3C, ROM1, GH1, OR14A16, RBP4, NUDT22, TDRD12, RAB29, CUX2, RHBDL2, DCAKD, KPTN, SSH1, THOC1, MUSK, PLRG1,
RNF144A, NAA40, BCCIP, FRYL, PPRC1, H3-3B, DEF8, TAFA2, KDM8, ALG14, ABCB8, EIF4B, DDX6, CDC25A, NDUFB8, GRB2, PRDM4, SNU13, PARP16, PICK1, GTF3A, FUZ, MED19, TIGD4, FBXL5,
TSEN15, TNFSF11

Decreased expression (109):
SLITRK4, IFT74, ZNF799, CNR1, SLC23A1, TNFRSF25, KTI12, FKBP6, LMO1, IQCJ, PTK2B, CSTPP1, ZNF875, SMIM10L2A, FOXJ1, PCDHB9, DEGS2, ZBTB47, VSTM2A, BRINP2, TRIM47, LRRC55, MROH6, TEF, CACNB3,
SLC23A3, VWC2L, C1orf116, HMGCR, SPINK6, GOSR1, CCND3, DPCD, REP15, ACYP2, ACSL5, IFIT1B, RHCE, PABPC1L2B, TMEM179, LRRTM1, ELF4, UQCRC2, KLHL35, TLE6, NXPE1, CHPF2, MYOT, GARIN2, LNPEP,
FAM163A, GET4, KCNS1, TTLL10, KRTAP5-11, TRIM2, ABHD2, GULP1, F2RL2, CAMTA1, TEX19, PACRG, MOG, TRABD2B, MAT1A, CALR3, KLK4, APBA1, IGF1, GSK3A, GREM2, GPR179, CHRNB3, HNRNPH2, PAPSS2,
WNK4, RHOH, CTDNEP1, GPNMB, DUOXA1, MARK4, ISM1, FAM227A, CAMKK2, WDTC1, ATF5, DDX28, PNISR, RMND5B, ZDHHC13, CCT4, FBXL13, PPARGC1A, MAP3K3, DMTF1, MRPL58, EPHB2, GTF2H5, EIF3C, GPC6,
DNAL4, RNF169, C21orf58, ASH1L, THAP9, CLIC2, HFE, CBFA2T3, ZNF28
